# CYSRT1

Organism: Homo sapiens
Source: CM4AI KOLF21J CRISPRi Gene Perturbation Atlas, Harmonizome

Up-regulated genes (205):
ABCB1, ABCB7, ACAD8, ACP4, AKR1C2, AKR1D1, ALDH3B2, ALKBH7, ANKK1, ANKRD34A, ANKRD55, APOBEC4, APOC2, ARG2, ARHGAP23, ARMC8, ASB4, ASB9, ASCL2, B3GALT2, BFSP2, BHMT2, BIRC3, BPIFB3, BRICD5,
C11orf87, C1orf87, C1QL3, C1QTNF1, C2CD4B, CACNA1S, CACNG2, CCL17, CCN3, CCN6, CD22, CD8A, CELF4, CLDN2, CLDN34, CLEC19A, CLIP4, CNTN6, CPLX1, CRYBB3, CSAG3, CYP2E1, CYP2F1, CYP4F22, CYP8B1,
DCST1, DMRTC1B, DMTF1, DNAJC5G, DTWD2, DUSP8, EAPP, EBF3, EDN1, EGR2, ELOA2, EMB, EMX2, ENAH, EPHA6, EQTN, ERMN, EXOC3L1, FBXO47, FGF16, GABRG1, GABRR2, GALNT9, GBP4, GCSAM,
GDPD4, GLUD2, GPR52, GPX2, GTF2H1, H2BW2, H3C14, HAPLN2, HAVCR1, HBZ, HDDC3, HDLBP, HOMEZ, HSF4, HSFX4, HTR4, IKZF3, IL1R1, IZUMO3, KCNA7, KCNF1, KCNH3, KCNK4, KLF11, KLHL10,
LDB3, LDLR, LGALS12, LIF, LOXL4, LY6G5C, LYPD5, MAD2L1BP, MAP1LC3C, MARK2, MED13L, MEIOSIN, MEP1A, MMD2, MOBP, MS4A15, MT3, MYO1A, NANOS3, NDUFAF7, NEU4, NKAPL, NPAP1, NPIPA8, OCA2,
ODAPH, OPRL1, OR12D3, OR6A2, OTP, PCNX4, PGM5, PI16, PLA1A, POMC, PON1, POTEJ, PPIL3, PPP1R1A, PSEN1, PTGS2, PTPA, REELD1, RFX8, RHCG, RHEX, RNF113B, RPL23A, S100A1, S100G,
SCYL1, SDSL, SEC16A, SEMG1, SERTM2, SGPP2, SIRT7, SLC10A5, SLC11A1, SLC17A7, SLC24A5, SLC30A2, SLC49A3, SLC51B, SLC9A3, SMIM35, SMIM41, SNX6, SP100, SPARCL1, SPATA46, SPMIP9, ST8SIA6, STOML3, STX11,
SULT1C3, SUN3, TAS2R10, TAS2R3, TAS2R46, TBC1D3L, TBPL1, TDO2, TEX13D, THPO, THRSP, TMEM86B, TMIGD3, TP53BP1, TRIM7, TRPM5, TSPAN19, TSPYL4, TUBA1B, TWIST1, TXNDC17, UTS2, UTS2R, VPS54, WNK4,
XCR1, YIPF7, ZFP92, ZNF441, ZNF829
